MGS436 Human left ventricle familiar cardiomyopathy v healthy GSE1145
Homo sapiens, Enrichr library SysMyo Muscle Gene Sets

Study: GSE1145
Set type: genes differentially expressed in disease samples or models against controls
Resource: http://sys-myo.rhcloud.com/

Down-regulated or lower (211):
ALAD, TRAPPC14, FBRSL1, CCDC92, KANK2, ERBB2, WNK2, INPPL1, ZBTB18, VWA7, JUP, BAG6, CD99L2, VARS1, CPTP, SUN2, RP11-890B15.3, ZNF493, SZT2, DES, MOGS, YKT6, NCOR2, PLPP7, HERC2,
ANKRD52, CHP1, MMS19, OTUB1, IGSF8, ILRUN, LYPLA2, JMJD6, ARHGEF19, PLXNB1, CC2D1B, RXRA, CENPB, SRF, TYK2, PTDSS2, ABR, ZNF668, TESK1, COLGALT1, RBPMS2, MPRIP, ITGA7, METTL17, EPN3,
SH3BP2, SELENOO, DAG1, VPS18, ACTR1A, WDR24, PPP1R13B, FLII, NCLN, MADD, ABCC10, ASXL2, MSANTD2, FAAP100, ATG4D, ATP1B1, TEX264, CDK9, TMEM259, AKAP8, HEXD, DUS1L, ATP1A1, ARHGAP35, CAPN1,
SLC4A2, ADGRE5, ADCY9, HMG20B, CCDC9B, SLC4A3, CTNNA1, KIFC3, EZR, ZNF316, ELAC2, SLC29A1, MDN1, TUBB4B, FAM193A, TSC2, KIF1C, FBH1, SPTB, SH3PXD2A, NEAT1, LMNA, POMGNT1, ACAP3, TGM2,
DDX11, PHETA1, PINK1, MIGA2, MYH6, INTS5, MGRN1, PANK4, CHPF2, DCAF5, PPP1R26, DNAJC5, TAOK2, ACACB, PACS2, OBSL1, NR2F6, OPLAH, DHCR7, RPS6KB2, FXR2, LSS, SLC35B2, MAP7D1, PARD3,
CTBP1, RP11-138A9.1, ZBTB43, DEDD, PRKAR2A, BLTP2, PYCR1, ALS2CL, SRL, CDK2, NR1H2, PRRC2A, PTGR3, FURIN, ASB2, AC007967.3, GATA4, FAT1, NKX2-5, ZNF358, PPP6R3, ASAP3, FLNC, SHARPIN, COQ8A,
SIRAL2, FLNA, MARCHF2, DMPK, MEF2D, SLC39A7, PRDM16, HDHD3, ZER1, SAFB2, AC026271.5, HSPG2, CHD8, ZSWIM8, ZFPM2, UNC13B, INPP5A, MRPL28, IGF2R, PIP5K1C, TUBB, GUCD1, MROH1, TTN, MAN2A2,
MYOM3, AKT2, MCM3AP, FTX, TNS2, ARHGEF17, ZBTB20, TENM2, DPP7, FAF1, NCAM1, TNS1, PGR, UBAP2, NACC2, SLC38A10, GGT7, WDR6, UVSSA, PLEC, PDZD2, RN7SL301P, POPDC2, SLC41A1, H4C5,
DENND4B, NLGN1, POLM, NDRG2, DOHH, HNRNPAB, IGSF9B, DNM2, ADD1, DGAT1, EEF2K
